Organism: Mus musculus
Source: Enrichr library RNA-Seq Disease Gene and Drug Signatures from GEO
Set type: genes differentially expressed between conditions of a GEO RNA-seq study
Resource: http://www.ncbi.nlm.nih.gov/geo/

Up-regulated or higher (495):
6430548M08Rik, Abr, Acot7, Acsl3, Actb, Actg1, Adcyap1r1, Ahi1, Akr1a1, Aldoc, Alg2, Ank2, Ap2b1, Ap2m1, Apbb1, Aplp2, Apod, Apoe, App, Araf, Arl6ip1, Armcx4, Asrgl1, Atp1a2, Atp1a3,
Atp1b1, Atp1b2, Atp2a2, Atp2b4, Atp5f1a, Atp5f1b, Atp5mc3, Atp6ap1, Atp6ap2, Atp6v0c, Atp6v1a, Atp6v1b2, Atp6v1g2, Atxn10, Baiap3, Basp1, Bcas1, Bcat1, Bex2, Bex3, Bsg, Cracd, Cacna2d2, Cadm1, Cadps,
Calb2, Camk2d, Camk2g, Camta1, Canx, Cbarp, Ccnd2, Cct8, Cd200, Cd81, Cdh2, Cdip1, Cdk14, Cds2, Cend1, Cep170b, Cfl1, Chchd2, Rnf227, Chd5, Chga, Chl1, Chp1, Clic4, Clip3,
Clstn3, Clu, Cmip, Cnp, Cntn1, Col25a1, Copa, Cpe, Cplx1, Cpne7, Csrp1, Cst3, Ctnnb1, Ctsb, Ctsd, Rtl8a, Dbi, Ddx24, Ddx3x, Disp2, Dlgap1, Dlx1, Dnaja1, Dnajc27, Dnajc5,
Dnajc6, Dner, Dnm1, Dnm3, Dpysl3, Dstn, Dzank1, Ecel1, Edil3, Ednrb, Eef1a1, Eef1g, Eef2, Efhd2, Efr3a, Eif4a2, Eif4g2, Eif4h, Eif5, Elavl4, Enah, Endod1, Ensa, Epb41l3, Eps15,
Etnppl, Fads1, Fads2, Faim2, Fam107a, Fgf1, Fgfr3, Fth1, Fto, Fxyd6, G3bp2, Gaa, Gabarapl1, Gabbr2, Gabra1, Gabra3, Gad1, Gad2, Galnt16, Gap43, Gapdh, Gatm, Gdi1, Gfap, Gja1,
Glud1, Glul, Mtrnr2l7, Gm7336, Gnai1, Gnai2, Gnas, Gnb1, Gng2, Gng3, Gng4, Gnl3l, Got1, Gpm6a, Gpr37l1, Gprasp1, Gprasp2, Gprc5b, Gpx4, Grk3, Gstm1, H1f0, H3f3a, H3f3b, Hacd3,
Hap1, Hdac11, Herc3, Hk1, Hmgb1, Hmgcs1, Hmgn2, Hnrnpa1, Hnrnpa2b1, Hnrnpa3, Hnrnpdl, Hnrnpk, Hsp90aa1, Hsp90ab1, Hsp90b1, Hspa8, Htra1, Idh3a, Igfbp5, Impact, Iqsec3, Itih3, Itm2b, Kcnj10, Kif1a,
Kif1b, Kif21a, Kif5a, Kif5b, Kif5c, Klc1, Lamp1, Laptm4a, Ldhb, Lsamp, Luc7l3, Ly6h, Mag, Maged1, Magee1, Mal, Map1b, Map2, Map2k4, Map4, Map7d2, Mapk10, Mapk8ip2, Mapk8ip3, Mapt,
Marcksl1, Matr3, Mboat7, Mbp, Mdh1, Mid1ip1, Mlc1, Mllt11, Mobp, Morf4l1, Morf4l2, Mrfap1, Msi2, mt-Atp6, mt-Co2, mt-Nd1, mt-Nd2, mt-Nd5, mt-Nd6, Mt1, Mt2, Mtch1, Mtss2, Mturn, Nap1l4,
Nap1l5, Napb, Ncald, Ncam1, Ndfip1, Ndn, Ndrg1, Ndrg2, Nedd4, Nefl, Nefm, Nfix, Nmnat2, Nnat, Nptxr, Ca2, Nrip3, Nrsn1, Nrxn1, Nrxn2, Nrxn3, Nsf, Ntrk2, Nudt4, Olfm1,
Olig1, Oxr1, Pafah1b1, Pafah1b2, Pak1, Pam, Paqr8, Pbx1, Pcbp2, Pcnp, Pdia3, Pea15a, Peg10, Peg3, Pex5l, Pfn2, Pgam1, Pgk1, Pgrmc1, Pitpna, Pja1, Pkm, Pkp4, Plekhb1, Plp1,
Plpp3, Pnck, Pnma8b, Podxl2, Polr2m, Ppia, Ppm1e, Prdx2, Prdx6, Prepl, Prkaca, Prkacb, Prkar1a, Prkar1b, Prkcd, Prnp, Prpf19, Prxl2a, Psap, Ptgds, Ptma, Ptprz1, Pygb, Qdpr, Qki,
Rab1a, Rab3a, Rab3c, Rab6a, Rab7, Rac1, Ran, Rangap1, Rasgrf1, Rasgrf2, Rbbp4, Rcn2, Reep5, Resp18, Rims3, Rit2, Rnf14, Rph3a, Rpl10, Rpl13a, Rpl17, Rpl21, Rpl23a, Rpl26, Rpl3,
Rpl32, Rpl4, Rpl41, Rpl6, Rpl7, Rpl7a, Rpl8, Rpl9, Rplp0, Rps12-ps3, Rps14, Rps15a, Rps24, Rps3, Rps3a1, Rps4x, Rps6, Rps8, Rpsa, Rragb, Rsrp1, Rtn3, Saraf, Sars1, Scamp5,
Scarb2, Scd1, Scd2, Scg2, Scg3, Scoc, Sdc3, Sdha, Sec62, Selenop, Sema5a, Serinc1, Serpine2, Serpini1, Sez6l, Sez6l2, Sgsm1, Shank1, Skp1, Slc1a2, Slc1a3, Slc24a3, Slc25a18, Slc25a4, Slc38a1,
Slc38a2, Slc6a1, Slc6a11, Slc6a17, Slit1, Smarca2, Smarcc2, Snap25, Snap47, Sncb, Snhg11, Snrpn, Sparc, Sparcl1, Sphkap, Spock1, Spock2, Spon1, Sqstm1, Srebf1, Sst, Stip1, Stmn1, Stmn2, Stmn3,
Stx1b, Stxbp1, Sulf2, Sult4a1, Sv2a, Syngr1, Syp, Syt1, Syt11, Syt13, Tagln3, Tcaf1, Tcf25, Tcf4, Tecr, Tfrc, Tgoln1, Timp2, Tkt, Tmem130, Tmem255a, Tmem47, Tmem59l, Tmod2, Tmsb4x,
Tmx4, Tnr, Tppp, Tppp3, Tpt1, Trf, Tro, Tspan3, Tspyl4, Ttc3, Tuba1a, Tuba1b, Tuba4a, Tubb5, Tubb2a, Tubb2b, Tubb3, Tubb4a, Tubb4b, Ubb, Ubc, Uchl1, Uqcrc2, Usp29, Vamp1,
Vamp2, Vapb, Vat1, Vat1l, Vgf, Vsnl1, Vstm2a, Wdr1, Wdr6, Wsb1, Xpr1, Ywhab, Ywhae, Ywhag, Ywhah, Ywhaq, Zcchc12, Zcchc18, Zic1, Zwint

Down-regulated or lower (497):
Bltp2, Bltp1, Stum, Jcad, Ablim2, AC152063, Acap2, Actn1, Adam23, Adcy5, Add1, Add2, Adgrb1, Adgrb2, Adgrl1, Adgrl2, Adora1, Adora2a, Adra2c, Agap2, Ahctf1, AI593442, Akap11, Akap5, Akap9,
Akt2, Alcam, Ank3, Ankrd33b, Ankrd63, Anks1b, Ano3, Ap1s1, Arel1, Arf3, Arhgap32, Arhgap33, Arhgef9, Arpp19, Arpp21, Asic4, Atf6, Atp1a1, Atp2b1, Atp2b2, Atp8a1, Atrx, Baiap2, Bcl11b, Bcr,
Bsn, C1qtnf4, C2cd2l, Cacna1c, Cacna1e, Cacna1h, Cacna1i, Cacna2d1, Cacna2d3, Cacnb1, Cacnb3, Cacnb4, Cadm2, Cadm3, Calb1, Calm1, Calm2, Caln1, Camk1d, Camk2a, Camk2b, Camk2n1, Camk4, Camkk2, Camkv,
Cap2, Ca11, Ca12, Cbx6, Cd4, Cdk17, Cdk5r1, Cdk5r2, Cdkl5, Celf1, Celf2, Celf3, Celf5, Celsr2, Chn1, Chrm1, Chst1, Chst15, Ckb, Clip4, Clstn1, Cnksr2, Cntnap1, Cobl, Col6a1,
Coro2b, Cplx2, Cpne5, Crtc1, Crym, Cttnbp2, Ctxn1, Cx3cl1, Cyfip2, Cyld, Cyp46a1, Cyria, D430019H16Rik, Dapk1, Dbn1, Dbp, Dclk1, Dclk3, Dctn1, Ddn, Ddx5, Dgat2, Dgkb, Dlg1, Dlg2,
Dlg4, Dlgap2, Dlgap3, Dmtn, Doc2b, Dock3, Drd1, Drd2, Dusp8, Dync1h1, Dennd11, Eeig2, Efnb2, Egr1, Elk1, Elmod1, Eno2, Enpp2, Epha4, Epha7, Erc2, Etnk1, Fam120a, Fam171a2, Fat3,
Fbxl16, Foxo1, Foxp1, Fras1, Frrs1l, Gabbr1, Gabra4, Gabrb3, Gabrd, Gas7, Atp6-ps, Gm28661, Gm29216, Ajm1, Gnal, Gnb2, Gng7, Gpr158, Gpr6, Gpr83, Gpr88, Gprin3, Gria2, Gria3, Grik2,
Grik5, Grin1, Grin2b, Grm3, Grm4, Grm5, Gsg1l, Gtf3c1, Gucy1a1, Gucy1b1, Hbb-bs, Hivep2, Hlf, Homer1, Hpca, Hpcal4, Hras, Hrh3, Hsph1, Htr1b, Icam5, Inf2, Inka2, Iqsec2, Itm2c,
Itpka, Itpr1, Ivns1abp, Jakmip1, Jph3, Jph4, Kalrn, Kazn, Kcna1, Kcnab1, Kcnab2, Kcnb1, Kcnd2, Kcnh1, Kcnh3, Kcnip2, Kcnj2, Kcnj4, Kcnq2, Kcnq3, Kcnq5, Kcnt1, Kctd1, Kctd12, Klf16,
Klf9, Klhl2, Kmt2a, Lamp5, Lancl1, Limch1, Lingo3, Lmo3, Lmo7, Lmtk2, Lmtk3, Lpl, Lrp1, Lrrc10b, Lrrc7, Lrrk2, Lyst, Lzts3, Man2a2, Map1a, Map2k1, Map3k10, Mapk1, Mapk8ip1, Mast3,
Matk, Mbnl2, Mcf2l, Mctp1, Mef2a, Mef2c, Mef2d, Meis2, Mgat5b, Mgll, Mink1, Mmd, Mmp17, Mprip, Mrtfa, Mrtfb, mt-Co1, mt-Co3, mt-Cytb, mt-Nd3, mt-Nd4, Mtcl1, Mtpn, Mycbp2, Myh10,
Myo5a, Myt1l, Nbea, Ncan, Ncdn, Nckap1, Ncs1, Ndrg4, Necab1, Necab2, Nedd4l, Nell2, Neto1, Neurl1a, Ngef, Nhsl2, Nptn, Nrgn, Nsg2, Oga, Ogt, Oprk1, Osbpl8, Palm, Pcdh10,
Pcdhgc5, Pclo, Pcmtd1, Pcp4, Pcp4l1, Pcsk2, Pde10a, Pde1b, Pde1c, Pde2a, Pde4b, Pde4dip, Pde7b, Pde8b, Pdpk1, Pdyn, Pdzd2, Penk, Per1, Per2, Phactr1, Phf24, Phyhip, Pitpnm2, Pkia,
Plcb1, Plk2, Plppr4, Plxnd1, Pmepa1, Ppp1ca, Ppp1cc, Ppp1r12b, Ppp1r16b, Ppp1r1b, Ppp1r2, Ppp1r7, Ppp1r9a, Ppp1r9b, Ppp2r2c, Ppp2r5d, Ppp3ca, Ppp3r1, Prickle2, Prkar2b, Prkcb, Prkcg, Prkch, Prkcz, Prrc2b,
Prrt2, Psd, Psd3, Ptk2b, Ptms, Ptn, Ptpn5, Ptprn, R3hdm4, Rab15, Ranbp2, Rap1gap, Rapgef2, Rarb, Rasd2, Rasgef1a, Rasgrp1, Rasgrp2, Rasl10b, Rbck1, Rbfox1, Rbfox3, Rgs14, Rgs4, Rgs7bp,
Rgs8, Rgs9, Rhobtb2, Rin1, Rmnd5a, Rnf112, Rnf150, Rnf187, Rnf44, Rock2, Rps6ka3, Rpsa-ps10, Rragd, Ryr1, Ryr3, Sacs, Sbno1, Scamp1, Scn1b, Scn2b, Scn8a, Sec14l1, Serpina9, Sesn3, Sez6,
Sf3b1, Sfpq, Sh2d5, Shank3, Shisa7, Shisa9, Sipa1l1, Ski, Skil, Slc12a5, Slc24a2, Slc24a4, Slc25a23, Slc2a13, Slc2a3, Slc35d3, Slc4a3, Slc8a2, Slk, Slmap, Smarcd3, Smg1, Smpd3, Snca, Snn,
Snph, Son, Sorbs2, Sorl1, Sort1, Sowaha, Spata2l, Speg, Spock3, Spred1, Sptan1, Sptb, Sptbn1, Sptbn2, Sptbn4, St8sia3, Stk32c, Strip2, Strn, Sv2b, Sv2c, Syndig1l, Syne1, Syngap1, Synpo,
Synpr, Syt6, Tac1, Tacc1, Tbc1d16, Tbc1d8, Tef, Tesc, Tgfa, Thsd7a, Tiam1, Tiam2, Tln2, Tmem132a, Tmem158, Tmem181a, Tmem181b-ps, Tmod1, Tmtc1, Tomm20, Tomm70a, Tpm1, Trank1, Trim37, Trim9,
Trrap, Tsc22d1, Tspan7, Tspoap1, Ttll7, Ttr, Tyro3, Unc79, Wasf1, Wdr13, Wfs1, Wnk1, Wscd2, Ypel2, Ywhaz, Zbtb20, Zcchc14, Zfp365, Zfyve28, Zmym3, Znfx1, Znrf1

Gene list: Desipramine Brain - Nucleus accumbens (Rgs9 KO) naive x treated  15mg-kg 2x daily GSE71527
Study: GSE71527
